Set: KTN1
Organism: Homo sapiens
Source: Harmonizome dataset CM4AI KOLF21J CRISPRi Gene Perturbation Atlas
Set type: gene perturbation
Association: gene-gene perturbation associations by differential expression of gene A following perturbation of gene B
Measurement: gene expression by RNA-seq
kinectin 1 (kinesin receptor). This gene encodes an integral membrane protein that is a member of the kinectin protein family. The encoded protein is primarily localized to the endoplasmic reticulum membrane. This protein binds kinesin and may be involved in intracellular organelle motility. This protein also binds translation elongation factor-delta and may be involved in the assembly of the elongation factor-1 complex. Alternate splicing results in multiple transcript variants of this gene. [provided by RefSeq, Aug 2012] (NCBI Entrez Gene Database, 3895)

Increased expression (283):
C5orf52, NR1H4, CARD18, FGD2, CDH5, CHRND, NPPC, PLIN4, PRICKLE4, NXPH4, AKR1C2, CCPG1, MBLAC1, MYO7B, ZACN, SLFN11, DMP1, PCDHA1, ACOT1, LIPJ, IZUMO4, SPDYE6, SLC22A14, SLC22A16, TAS2R3,
NTRK2, GJA4, LAPTM5, TM4SF5, UNC13C, KRT23, F7, SENP6, CACNG1, RLN3, NPIPA7, OXT, MPL, RASSF9, SP5, AIPL1, LDHC, RTP1, CYP4F12, TRPV6, RFPL2, GJA10, OR2AG2, GJB5, GHRL,
KCNJ9, KCNJ1, PTH2, PAX2, APOA2, CEP295NL, TNFSF18, REN, LOC102724877, TMEM276-ZFTRAF1, LOC124902436, GARIN4, H2BW1, PLPP4, DEPP1, INAVA, UNC93A, MYH7, DUSP8, KRT80, C9orf43, PDF, LOC122526780, H2BK1, DEFB109B,
OR9H1, SPMAP1, OR1R1, CSNK2A2IP, SPMIP10, CIROZ, CIMIP2A, LY6S, EPCIP, THSD8, SMIM42, CSP2, COMMD5, PROX2, OR52K2, FAM186A, SLC45A2, TLR1, TLR3, HAPLN2, C1orf162, LRIT3, CATSPER3, CBLN3, CALCA,
CD48, TRIM67, MYOC, CNTFR, UTS2, MYPN, KCND3, OR7D2, CNTN6, LRRN4CL, PNPLA1, ZAR1L, ARHGAP15, VCX3B, PGA3, GTSF1, SASH3, CLDN9, CLCF1, INSL3, ORM2, SHOX2, ERICH6, RGS11, DNAH12,
MAMDC4, KLHL1, AQP7, RGS4, GLOD5, SLC7A9, KCNK9, CCL22, NUTM2D, C9orf57, ALOX15B, SLFN12L, IL12A, FCN3, CTAGE9, PHOSPHO1, APOF, RIBC2, FNDC8, MKRN3, UGT2B11, KLK14, CDRT15L2, SIGLEC16, OR6C68,
CHIT1, SPEF2, CEL, ITGB7, CRYBA4, TAPBPL, AMN, PLA1A, IL40, OAZ3, CTSO, ZIM2, TAC4, GLT1D1, PSKH2, PRH2, IFNL4, ANKFN1, SHISA8, PRSS33, MORN5, CD14, FOXP3, CLCNKA, TGM3,
ESPNL, TAS2R43, TM4SF19, GBX2, FAM81B, SLC17A3, WNT2, CD226, SPDEF, ZC2HC1B, KCNA1, CCDC87, PPEF2, APOL3, NTNG2, ERAP2, GCM1, POU4F1, SLC7A2, MZB1, TMEM86A, GPR142, FGF9, SLC28A1, PUS3,
ANKS3, BEST2, IGF1R, ITGB8, ACTR5, SUGP2, TMPRSS11F, ADAM20, SLC9C2, AUH, SMARCE1, OSTF1, BMP6, INSIG2, IAH1, ASCL2, NUP133, CHD1L, MAPKBP1, KLHL29, ZNF335, CLEC4A, PNN, FGFRL1, LYSET,
HIGD2A, TRNT1, ADAM11, FAM43B, RNF41, RHOU, AHCYL1, SLC35A3, JTB, PARD3, NGRN, FAM169A, KCP, UNC13B, BCL2L12, NQO1, CRIP1, ITGAE, IFI30, TMCC1, RFX3, CTXN1, MED4, SLCO6A1, URI1,
SNAI3, DPY19L3, CNDP2, GPATCH8, TNIK, CDKN1C, PARP12, GNG3, SLC25A48, ABCD1, SUGT1, LDHAL6A, SRRM5, KIAA2013, MMP16, ARGLU1, FLACC1, PLEKHD1, FBP1, SLC66A1, ADAMTSL2, FLT3LG, SCFD2, DDX27, PI4KB,
CTCF, NOLC1, RABL2A, FNDC3B, RAB17, GK5, MXI1, RRP12

Decreased expression (148):
SPSB3, CCT6B, ZNF774, PYM1, ELFN1, HJURP, KTN1, ZNF572, ITGB1BP2, PDGFRL, CMC2, CELA2B, NPIPA1, ADCY10, H2AC7, CEP44, HEATR5B, ESD, CRABP2, ZFC3H1, SLIRP, C17orf107, TM4SF20, TNNI1, FNDC5,
TSKS, CCDC88B, NPIPA2, TEKTIP1, OTX1, SPINT4, NELL1, C2orf80, USP50, CD8A, FETUB, SPAM1, OXGR1, LIPH, CGB7, SLC22A1, RBM44, VEGFD, CBLIF, LY96, TEX46, KLHL10, ERVV-2, CCNA1, DMBX1,
OR2A14, NLRP14, FGF23, SPOCK2, CAMK2A, CATSPERQ, CHRNG, TMEM235, AP5S1, SLC5A2, SMARCB1, MTNR1A, CDHR2, SMAGP, DNAH6, HCN2, GNPNAT1, HECTD3, PDCD2, MAP1S, RPL7A, RASSF4, OSCAR, JPH4, DNAJA2,
RAB11FIP1, GMPR, CCDC33, SMARCA4, ANKRD7, PCDHA4, NPY, ADRA1A, HSD17B1, TMEM196, PRB3, SUPT20H, PLEKHF2, PCP4, KCNE3, RIMS3, FLAD1, PHTF1, RTN3, UBLCP1, U2AF1, RECQL4, PDLIM1, SOCS6, STK10,
FABP5, LRRC59, TMEM107, HPSE, FAM20C, CALB2, CHMP4B, TXNDC11, UBE2G1, JPT1, GOLGB1, MATN1, ZNF879, BBLN, DAB2, PEX14, DKC1, DET1, FCF1, TNFRSF10A, SLC14A2, RPL26L1, PPA1, PTGES2, SIGIRR,
LRP2, C1QBP, MANSC1, H2AZ1, TMEM61, NICN1, BMAL2, GPX3, CASP10, PLXNA2, ARPC1B, TMEM25, PHKA1, IL1RAP, MRPL15, POLE4, TEP1, SH3RF3, SELENBP1, DHX40, METTL14, SRGAP2, AGTRAP
